prednisone-1978
Homo sapiens, Harmonizome dataset CMAP Signatures of Differentially Expressed Genes for Small Molecules

Set type: small molecule perturbation
Association: gene-small molecule associations by differential expression of gene following small molecule perturbation
Measurement: gene expression by microarray

Increased expression (100):
ACAP1 ACOT11 ADK ANKRD12 APOC4 ARNT ATP2C1 ATP8B1 ATXN7 AZI2 CCPG1 CDKN2C CLTCL1 DERL2 DHX9 DMXL2 DNAJC3 DRC8 DUSP2 EDEM3 EI24 EID1 EIF4E ENC1 ERN2
EVI5 FAM3A FAM3C FBXL5 FLI1 FMR1 FURIN GABPB1 GPR183 GRK3 HBEGF HIRA HNRNPH2 HP1BP3 HPS4 HTATSF1 IL10RB IRAK3 ITGA4 ITPR1 IVNS1ABP JRKL KCNS1 KIFC1 KLHL24
KRR1 LIN7C LMNB1 MAP2K2 MAST2 MEF2A NAAA NINJ2 NMD3 NPIPB15 NPL NTRK3 NUCB2 NUFIP1 NUP58 OS9 PARP16 PFDN4 PKD2 PLEKHF2 PLPP1 PLSCR1 POLR2K PPP1CB PRKAA1
PRPF39 PTGS2 PTP4A1 QTRT2 RABGGTB RAP1GAP RB1 RECQL REST RETREG1 RIOK3 RPS2 SEC23B SEC24D SLF2 SLK SMNDC1 SS18 TBC1D4 TFDP2 TINF2 TRAPPC10 USP24 WWC2 YIPF4

Decreased expression (98):
DHDDS, ZNF443, WDR18, MAFB, MYO19, ZNF282, STRA13, KCTD20, UBL4A, CTDP1, CTDNEP1, MINDY1, STK25, PLCG2, ATOX1, IFIT2, ACP2, ACVR2B, ILK, NUBP2, SCO2, VPS11, DNAJA4, CNPY3, NAGPA,
CLASRP, SP140L, CALM3, EDAR, CD38, MAPK10, MGAT1, OR7E156P, XKR8, ZC3H12A, SULT1A2, MAPK3, CHST5, RECQL4, MAPKBP1, MUC3A, UBE2S, SNF8, FLCN, XDH, SNX6, PADI1, CD248, ACOT8, BATF3,
IL4R, TFAP4, USB1, HMG20A, PLPPR3, MPP3, MXRA8, NPM3, ANXA6, NCF1C, TSSC4, DRD5, TESK2, GSTM3, SRGAP2, KAT7, ZNRD2, KRI1, KLF7, SLCO4A1, SHPK, TNFRSF12A, GDAP2, INO80D, TBL3,
LGALS9, NOC2L, MITF, SDF2L1, ZC3H3, PUS1, DGAT1, LRP3, NR1H2, TRAPPC14, DDX31, BCL2L2, SYNGR2, SCMH1, TMEM158, SGTA, PDP1, SPRING1, GORASP1, C1orf35, GSTM5, CHRNB2, UBE2NL
